Organism: Homo sapiens
Source: Enrichr library LINCS L1000 Chem Pert
Set type: genes differentially expressed after treatment with a drug or compound
Resource: https://clue.io/

Up-regulated or higher (9):
GNB5 EP400 ATP2B1 BATF AKT1 CDKN2D KBTBD11 NOTCH1 MSH6

Down-regulated or lower (4):
- DDX19A (DEAD-box helicase 19A)
- C6orf62 (chromosome 6 open reading frame 62)
- APOC4 (apolipoprotein C4)
- ASGR2 (asialoglycoprotein receptor 2)

Gene set: CPC004 VCAP 24H-chlorpromazine-10.0
